SMU1
Homo sapiens, CM4AI KOLF21J CRISPRi Gene Perturbation Atlas, Harmonizome

Up-regulated genes (239):
ACAD9, ACADS, ACRV1, ACSBG1, AGPAT3, AHNAK2, AIP, ALDH3B1, ALDH6A1, AMDHD2, ANAPC10, AOX1, APOBEC3D, ARHGEF5, ATP1A3, BCL6B, BET1L, BIRC3, BLOC1S5, BTBD18, BUB1B-PAK6, C11orf65, C19orf84, C6orf89, CACTIN,
CALHM6, CCDC127, CCKBR, CDC42EP5, CDCA3, CEMIP, CENPT, CEP131, CEP55, CFAP263, CHIC2, CLPB, CORO1B, CPT1C, CRISPLD1, CRYZ, CTBP1, CTCFL, CUL7, DAZL, DCLRE1A, DDIT3, DGAT2, DIO2, DLC1,
DNAAF11, DNAJC27, DRC2, DUSP26, E4F1, EFHB, EFNB3, EIF5, ELF1, EMC7, EMP3, F2RL2, FAHD2B, FAM114A1, FAM178B, FAM3A, FAN1, FBRS, FBXL15, FDXR, FOXO4, FSIP1, GABPB2, GDF15, GINS4,
GLRX2, GNPTG, GPN2, GRM5, GTF2H4, H6PD, HARS2, HBEGF, HRH2, HSF2, HSPA4L, HTR3E, HYCC2, IFNGR1, IFT38, IFT74, IGFBP3, INPP4B, ITGA3, KCNE3, KCNE5, KCNN3, KIAA0408, KIAA0753, LARP1B,
LCA5, LPCAT1, LRFN4, LRPAP1, LRRC37A2, MAOA, MAP7D3, MARCHF11, METTL22, MGAT4A, MLKL, MLXIPL, MOCOS, MPI, MSC, MUC3A, MYMX, MYORG, NAB2, NCOA1, NEK5, NFKBIL1, NMNAT3, NOAZFP, NOB1,
NOP10, NOX3, NPY1R, NRARP, NT5C2, NUDT16, NUDT8, NXT2, OSBPL2, OSCP1, OTULINL, PAPLN, PBX4, PCYT1A, PCYT2, PDIA4, PDP1, PFKFB4, PIGG, PILRB, PITPNM3, PLEKHF2, PLEKHG5, PLEKHO2, PLIN5,
POLR1H, POLR3H, POPDC1, PPM1F, PRC1, PRDM15, PRKAA1, PRLR, PRPF19, PSMB8, RAB3A, RAP2B, RASL12, REXO4, RFFL, RIBC1, RIPPLY3, RNF208, RPUSD1, RRN3, SAMD12, SAMD13, SCAMP3, SCX, SDHAF1,
SERTAD1, SETD1B, SH3PXD2A, SLC38A5, SLC9A8, SMAP2, SMIM10L2B, SMIM29, SMYD4, SOX3, SPAG4, ST14, STOML1, STX17, SYNRG, TAC3, TAX1BP3, TBC1D25, TCF7, TDRD7, TERT, TFAP2E, TM9SF1, TMC5, TMEM39B,
TOR3A, TP53RK, TRAFD1, TRAPPC12, TRIB3, TRIM23, TSEN34, TSPAN18, TTC33, TTLL7, TYMP, UNC50, UNC5B, UPK3BL2, URB2, USE1, USP35, UTP15, VCPKMT, VMA12, WNT3, YJU2, ZC3H8, ZFYVE27, ZNF112,
ZNF165, ZNF335, ZNF41, ZNF430, ZNF510, ZNF518B, ZNF526, ZNF576, ZNF607, ZNF747, ZNF773, ZNF784, ZNF791, ZNF853
